L-741626
Homo sapiens, Enrichr library LINCS L1000 Chem Pert Consensus Sigs

Set type: genes differentially expressed after treatment with a drug or compound
Resource: https://maayanlab.cloud/sigcom-lincs/#/Download

Up-regulated or higher (248):
ABCB6, ABCC3, ABLIM1, ACACA, ACAT2, ACLY, ACTA1, ADIPOQ, AKR1C1, AKR1C2, AKR1C3, ALDOC, ANXA6, AOX1, APLP2, ARAP1, ARID4B, ATAD2, ATP5F1D, ATP6AP1, ATP6V1H, ATXN7L3B, AZGP1, BLVRB, BPHL,
BSG, C4BPB, C7, CBX1, CCDC69, CCDC85B, CCNG1, CCNG2, CDC25B, CDC34, CEACAM5, CEACAM6, CETN2, CHRDL1, CLIC3, CLTC, CNPY3, CORO1A, CPA3, CRABP2, CSTB, CTSA, CTSZ, CUX2, CYP1B1,
CYP4B1, CYP51A1, DACH1, DCAF6, DDAH2, DES, DGKZ, DHCR24, DHCR7, DHRS3, DLST, EBP, EEF2, EMP2, ERG28, F5, FABP4, FADS1, FADS2, FAM50A, FBN2, FDFT1, FDPS, FHL1, FLNA,
FLRT3, FZD2, G6PD, GABRE, GALNT14, GAS2, GATA6, GEM, GGPS1, GPNMB, GPX4, GRINA, GRK5, GRN, GSTA4, GSTT1, GTF2IRD1, HBP1, HMG20B, HMGCR, HMGCS1, HNMT, HSD11B1, HSD17B7, IDH1,
IDH2, IDI1, IFI30, IFI44, IFIT1, IGFBP2, IL13RA2, IL1RN, IL7R, IMPA2, INSIG1, IQCE, IRAK1, JAK1, JPT1, KLHL41, KLK11, KRT13, KRT15, KRT23, LAMB3, LDLR, LIMCH1, LMNB1, LMO3,
LPAR6, LPCAT1, LPIN1, LRP5, LSS, LTB, LYPD1, LYZ, MAP2K2, MBOAT7, MCOLN1, MEX3D, MGAT4B, MGP, MICA, MMP10, MSMO1, MVP, MX1, MYBPC1, MYBPC2, MYH2, NCOA2, NDNF, NEU1,
NPC1, NPC2, NPDC1, NPTX2, NQO1, NQO2, NR2F1, NSDHL, NSMF, ODAM, OLFM1, OSBPL10, PANK3, PBX3, PBXIP1, PCOLCE, PFKM, PGD, PITPNC1, PITX1, PKM, PLCB1, PLIN3, PNMA1, PNPLA6,
POR, PPL, PSAP, PTPRG, RAP1GAP, RBP4, RCBTB2, RDH11, RERE, RHOBTB1, ROBO1, RPS6KA1, RRAGD, RTN2, RTN3, SC5D, SCD, SELENOP, SIGLEC1, SIX1, SIX2, SLC14A1, SLC1A1, SLC25A1, SLC2A6,
SLC35E2B, SLC61A1, SLC7A8, SLCO3A1, SNX11, SNX7, SOBP, SORL1, SOX11, SOX9, SQLE, SQSTM1, SRC, SRD5A1, ST6GAL1, STAB1, STK10, STUB1, STXBP1, SVIL, SYNM, TIMP1, TLE5, TM4SF1, TM7SF2,
TMEM135, TMEM97, TNKS2, TNNC2, TOB1, TOX3, TPM2, TRIM29, TRPS1, TSPAN8, TUBA1A, TXNDC9, UBR5, ULK1, VAT1, VCL, VPS26A, VPS28, WLS, WWC3, XYLT1, ZC3H13, ZMIZ1

Down-regulated or lower (247):
STOM, HOPX, DHDDS, ZNF589, HSPA2, ARL4A, PMP2, MT1G, SUCLG2, PDE8B, ELANE, MYLIP, XPNPEP1, CST6, PNO1, CILP, MBP, MRPS33, GMFG, JAG1, ANO1, NAA15, RGCC, PFKL, DRC9,
MT1H, MSX1, MT2A, ENTPD1, RTCA, SLC39A14, PMEL, MYB, EGR2, RFC4, SIK1, ZG16, ZNHIT6, RGS1, COL4A5, APOC2, MICAL2, CPM, EEF1AKMT3, BTG3, LDHB, DDX21, FGFR3, FLG, MT1E,
ITGB1BP1, FHL2, MT3, EIF1AX, FAM3C, TEX30, SYT1, CXCL2, NUP37, KCNJ16, SOX10, C3, WEE1, TENT5C, HEY1, KRT10, ARG1, NRN1, PADI2, PSMD10, CCDC86, F2RL1, FMO1, GNAI1, MFAP3L,
PDE4B, SCG5, ATP1B3, METTL5, GGH, LRRC17, SLC26A3, CDK6, ARMCX6, GADD45B, SEC61G, RASSF2, CLDN8, SCD5, ITM2A, HLA-DQA1, SRSF7, TMEM176B, HK2, MT1F, F3, MAP7, GADD45A, IGF2BP3, TMEM255A,
PLOD2, NVL, MAD2L1, RBP1, COL3A1, KRT5, MRPL33, MAGEA3, BIRC3, NID2, SNAP25, NOP56, GJA1, ADAMDEC1, RNF167, STIMATE, MT1M, ANKMY2, LTF, PLCE1, EGLN3, IKBKE, PDZD8, GTF2A2, OGFOD3,
PSAT1, YTHDF1, RIOX2, CAV2, MAGEA6, ADM, HMGB2, SLC30A1, DCT, ATP5PO, PNMA8A, OLFML2A, PPP1R9A, GAR1, JMJD6, FCGBP, EREG, TUBB6, MAK16, COBL, PLBD1, STC2, NETO2, PLP1, ZBTB38,
COL1A2, RNF138, PMM2, TCEAL9, FGF1, EIF5, MID1, RELN, LANCL2, RCAN1, CCND2, ORM1, GTPBP8, CENPU, TCL1B, MITF, MELK, FIS1, PLS3, LSM5, TYRP1, CITED2, HAL, SNAI2, PRKD3,
DIDO1, FKBP1B, SDHAF3, DIMT1, MXRA7, CTSK, TMEM45A, SERPINA1, NAMPT, HLA-DMB, ARHGDIB, MS4A12, SGK1, CHP2, SLC26A2, POSTN, GRIA2, SEMA6A, GLDC, DYRK4, TIMM9, AK4, P2RY14, NNMT, CYB5R2,
MT1HL1, CDC20, MT1X, ABCG1, CA2, DLC1, DNAJC2, FABP5, COPZ2, IER5, VNN1, SAT1, SRGN, CPOX, FGA, RRAS2, MAGEH1, ANKRD11, NLRP2, MICALL1, FABP7, TMEM176A, PIN1, TAPBPL, PON2,
TCTA, KLF4, LY75, VTCN1, GPR37, ESF1, ARHGAP29, FTH1, EFNB2, GPM6B, LPAR1, EIF5A, PLGRKT, TYMS, SMURF2, RAB38, SLC2A1, IRS2, KLF9, GINS1, MYCBP, KCNJ2
